ZGRF1
Homo sapiens, CM4AI KOLF21J CRISPRi Gene Perturbation Atlas, Harmonizome

Up-regulated genes (270):
CRX TSR2 STXBP3 CACNA1I FAM110D AKR1A1 DGAT2 TPTE2 RHBDD2 UPK1A CABCOCO1 CST5 RGS22 JAKMIP2 NBPF20 PARM1 TNFRSF18 P2RX7 CYP27B1 TNS4 SLC4A2 GRIN3B IFIT1B AJM1 RUNX3
PLEK2 TMIGD3 SETD1B CALR3 STK31 KRTAP4-3 FAM178B PAK2 EPCIP GAREM1 GDA CATSPERT GYS1 ABCG5 KRT15 PSPN SLC26A8 SCNN1B GABPA MT1M PGA5 DIP2C EYA4 CHL1 ZNF536
RIPK2 PATE1 LOC107986837 ZNF618 FIBCD1 YIF1A APBB1IP CYP3A4 RNF17 GH2 THEM5 PAG1 CFP CENPO ADORA1 ABLIM3 MMP21 CLDN23 GMPR CCN3 GALP AKR7L OSGIN1 TENT5C SGCG
CXorf38 SIK2 RNF180 STAMBP KRT77 CIB4 TICAM1 VSTM2B RXFP1 UGT2B4 TNFRSF10B PAPOLB MYH15 OTOGL CD248 F2 SCRT1 OTOA ZNF304 VTN HS3ST6 BBS5 SLC13A3 TMPRSS15 TBX3
GSG1L2 TSLIG3C SYT12 PECAM1 EIF3CL FIBP ELOVL3 HPD HDAC10 DPF3 CERS3 PCDHA13 PCDH9 UCN MYZAP RER1 SOX30 PRG4 PCDHB9 P2RX6 UBE2U ADH6 VWC2L LRRIQ4 SLC7A4
TENT5D GLRA3 USP17L7 SLC37A1 SMPD2 CA7 SRPK2 ITGA11 CDKN2B GFI1 PCDHA6 GREP1 BTK SHC3 SERF1A PCP4L1 CXXC1 CNGB3 LDHAL6A CPA2 CD33 KRT27 PSME1 NME5 FGF8
RRM2B CASR TCHH CYP4X1 OCSTAMP KCNA5 ZDHHC20 SLC46A3 MRPL53 ERN1 WFDC11 RIN1 ANKRD61 BCAS3 CEBPA OR9H1 GPR176 SMKR1 TP53INP2 IGIP PCDHGB4 SLC15A5 H4C12 OR4D9 ELAVL4
LBHD1 ALOX15 CLRN1 PTPN7 PRSS21 LRRTM2 ULBP1 PNMA8C SLC22A8 H2BC3 JSRP1 TTC24 PLPP2 BATF2 WHR1 GREB1L UGT8 ZIC1 CDH10 NTSR2 TNFSF13B NPAP1 C9orf43 NGFR CLCNKA
PCDHGA2 TBX6 BLTP2 TRIM22 TAFA1 SV2B MIOX CCK LPAR5 NKX3-1 OR5AN1 C16orf86 EMC8 SLC51B TEX19 ADRB2 WRNIP1 TRPV2 GAD1 ASB14 CYP1B1 CNR2 NRN1L PDE1B SNIP1
ABCA13 NRSN1 PTPN20 MYCBPAP OXTR MAP1LC3C GJB7 ACOD1 KISS1 H1-2 TEX48 MRS2 ABCA2 FAM24B C22orf15 IPO8 PDCD5 TMEM233 TMPRSS7 NFS1 CLCF1 RTN3 NUDT18 CLEC4D PALM2AKAP2
TMEM82 SYNE4 KLHDC1 KCNJ16 CASP4 GTF2E1 TMEM253 GPX6 PRCD CFAP73 PRSS35 AREG PRR15 MAGED4B MLH1 RPN2 EXD1 NBPF14 SERTM1 SLC22A13
